Organism: Homo sapiens
Source: Enrichr library LINCS L1000 Chem Pert
Set type: genes differentially expressed after treatment with a drug or compound
Resource: https://clue.io/

Up-regulated or higher (56):
PNP, BAG4, ADRA1A, APBB2, IFNA2, ETHE1, RBM48, TAF1A, PMM2, ARHGAP12, RPAP1, LOXL1, GCAT, PTK2B, ZNF91, RNF34, RAD50, ACTL8, EP300, PRPF18, ERGIC3, ERG28, ATXN7L1, TMEM258, LOC100170939,
SYNGR3, GOLGA2, CFLAR, AMZ2, ALDOB, MELK, MBNL2, NOC2L, ARHGAP19, IL16, H2BC4, INVS, RHOV, CA14, BLOC1S1, PROS1, HILPDA, ODR4, USP14, GOLGB1, CDHR1, ABCA6, MRPL15, METTL4, ABCA5,
HACD3, ARHGAP22, CASP6, ERLIN1, L1CAM, KCND3

Down-regulated or lower (44):
ADAM22, AKR1C1, ALDH9A1, AMPH, ANGEL2, APOC4, ATP6V1D, ATP9A, BCL6, BMAL1, BRD3OS, CCHCR1, CCNC, CDC14A, CDH3, CHML, CHRNA4, CXCR5, DPT, DSN1, EID1, FUS, GMNN, H2BC8, HRH3,
IL1R1, IL27RA, IPPK, IRF5, LSR, MCTP1, MNAT1, MTCL1, NAV2, NOTCH1, NR2E3, NRTN, P2RY2, PLA2G2E, PPP1R14B, PRAF2, STAT5B, TAX1BP1, YRDC

Set: CPC010 MCF7 24H-BRD-A18725729-10.0
